Organism: Homo sapiens
Source: Harmonizome dataset LINCS L1000 CMAP Signatures of Differentially Expressed Genes for Small Molecules
Set type: small molecule perturbation
Association: gene-small molecule associations by differential expression of gene following small molecule perturbation
Measurement: gene expression by L1000 assay

Increased expression (36):
- NMU (neuromedin U)
- PEG10 (paternally expressed 10)
- PRODH (proline dehydrogenase 1)
- GSTT1 (glutathione S-transferase theta 1)
- WDR7 (WD repeat domain 7)
- IFNAR1 (interferon alpha and beta receptor subunit 1)
- RAD51AP1 (RAD51 associated protein 1)
- S100A8 (S100 calcium binding protein A8)
- CLEC2B (C-type lectin domain family 2 member B)
- ITGB1BP1 (integrin subunit beta 1 binding protein 1)
- ORC1 (origin recognition complex subunit 1)
- GSPT2 (G1 to S phase transition 2)
- PRUNE2 (prune homolog 2 with BCH domain)
- RTN2 (reticulon 2)
- PLEKHA5 (pleckstrin homology domain containing A5)
- SOD2 (superoxide dismutase 2)
- IGL (immunoglobulin lambda locus)
- TRIM2 (tripartite motif containing 2)
- JCHAIN (joining chain of multimeric IgA and IgM)
- STS (steroid sulfatase)
- GPRC5B (G protein-coupled receptor class C group 5 member B)
- SERPINI1 (serpin family I member 1)
- 1060P11.3
- CIAO3 (cytosolic iron-sulfur assembly component 3)
- UGP2 (UDP-glucose pyrophosphorylase 2)
- HLA-DQA1 (major histocompatibility complex, class II, DQ alpha 1)
- MEF2C (myocyte enhancer factor 2C)
- VAMP1 (vesicle associated membrane protein 1)
- CP (ceruloplasmin)
- PLA2G4A (phospholipase A2 group IVA)
- DNMT3A (DNA methyltransferase 3 alpha)
- PAPSS2 (3'-phosphoadenosine 5'-phosphosulfate synthase 2)
- PDE2A (phosphodiesterase 2A)
- PDGFD (platelet derived growth factor D)
- PSMD2 (proteasome 26S subunit ubiquitin receptor, non-ATPase 2)
- IGLL3P (immunoglobulin lambda like polypeptide 3, pseudogene)

Decreased expression (54):
- H2AX (H2A.X variant histone)
- CYBA (cytochrome b-245 alpha chain)
- SOX4 (SRY-box transcription factor 4)
- MGP (matrix Gla protein)
- PARP12 (poly(ADP-ribose) polymerase family member 12)
- ANPEP (alanyl aminopeptidase, membrane)
- EMP1 (epithelial membrane protein 1)
- TSPAN4 (tetraspanin 4)
- SORD (sorbitol dehydrogenase)
- GATA3 (GATA binding protein 3)
- SRPX (sushi repeat containing protein X-linked)
- GPC3 (glypican 3)
- HES1 (hes family bHLH transcription factor 1)
- DUSP4 (dual specificity phosphatase 4)
- NR2F2 (nuclear receptor subfamily 2 group F member 2)
- SVIL (supervillin)
- BAZ1A (bromodomain adjacent to zinc finger domain 1A)
- LMNA (lamin A/C)
- G6PD (glucose-6-phosphate dehydrogenase)
- KLF6 (KLF transcription factor 6)
- PLAC8 (placenta associated 8)
- MALL (mal, T cell differentiation protein like)
- PRR7 (proline rich 7, synaptic)
- SPATS2L (spermatogenesis associated serine rich 2 like)
- TENT5A (terminal nucleotidyltransferase 5A)
- ERLIN1 (ER lipid raft associated 1)
- MARCKS (myristoylated alanine rich protein kinase C substrate)
- IGF1R (insulin like growth factor 1 receptor)
- INPP1 (inositol polyphosphate-1-phosphatase)
- FABP5 (fatty acid binding protein 5)
- RBMS1 (RNA binding motif single stranded interacting protein 1)
- LAMC1 (laminin subunit gamma 1)
- ALDH1A3 (aldehyde dehydrogenase 1 family member A3)
- DUSP6 (dual specificity phosphatase 6)
- DKK1 (dickkopf Wnt signaling pathway inhibitor 1)
- NQO1 (NAD(P)H quinone dehydrogenase 1)
- IGFBP2 (insulin like growth factor binding protein 2)
- GNG12 (G protein subunit gamma 12)
- PHLDA1 (pleckstrin homology like domain family A member 1)
- PPARG (peroxisome proliferator activated receptor gamma)
- PRSS3 (serine protease 3)
- IER3 (immediate early response 3)
- UBE2S (ubiquitin conjugating enzyme E2 S)
- PHLDA2 (pleckstrin homology like domain family A member 2)
- CYTL1 (cytokine like 1)
- TM4SF1 (transmembrane 4 L six family member 1)
- ALDH1A2 (aldehyde dehydrogenase 1 family member A2)
- FOSL1 (FOS like 1, AP-1 transcription factor subunit)
- TBC1D8 (TBC1 domain family member 8)
- HOMER1 (homer scaffold protein 1)
- CXCL8 (C-X-C motif chemokine ligand 8)
- S100A11 (S100 calcium binding protein A11)
- ODC1 (ornithine decarboxylase 1)
- MAP2K3 (mitogen-activated protein kinase kinase 3)

Gene list: BRD-K93725829_ERK inhibitor 11e_SW620_6.0_h_0.5_um
